# AK2

Organism: Homo sapiens
Source: Harmonizome dataset LINCS L1000 CMAP CRISPR Knockout Consensus Signatures
Set type: gene perturbation
Association: gene-gene associations by differential expression of gene A following perturbation of gene B
Measurement: gene expression by L1000 assay

adenylate kinase 2. Adenylate kinases are involved in regulating the adenine nucleotide composition within a cell by catalyzing the reversible transfer of phosphate groups among adenine nucleotides. Three isozymes of adenylate kinase, namely 1, 2, and 3, have been identified in vertebrates; this gene encodes isozyme 2. Expression of these isozymes is tissue-specific and developmentally regulated. Isozyme 2 is localized in the mitochondrial intermembrane space and may play a role in apoptosis. Mutations in this gene are the cause of reticular dysgenesis. Alternate splicing results in multiple transcript variants. Pseudogenes of this gene are found on chromosomes 1 and 2.[provided by RefSeq, Nov 2010] (NCBI Entrez Gene Database, 204)

Increased expression (250):
SRC, IFITM1, MMP7, IFITM3, EIF5A, IFITM2, TXNDC9, S100A7, ACP5, PRPF4, LTF, S100A8, TPM2, SIRT3, CFB, IL7R, SORD, SLC44A4, ACP3, COL4A5, KAZN, LGALS13, NUSAP1, GPX1, MB,
GMPR, SLC15A2, S100A2, TNC, NKX3-1, FSTL1, HPRT1, MCOLN1, NSDHL, NPTXR, TMEM158, KRT5, POLR2L, TNFSF10, COL6A3, PLA2G7, DUSP3, S100A9, MYBPC1, TACSTD2, CLDN3, TRIP6, BIN1, AKR7A2, TBC1D8,
CETN2, SRD5A1, HLA-DQA1, TM7SF2, MMP10, SLC25A13, RANBP1, DHCR7, SELL, TFAP2C, CPA3, VTCN1, IFI44L, BANK1, TBX3, PLAAT4, IDO1, LDOC1, COG7, CYP1B1, GPX4, COL1A2, CAMK2N1, GABRP, IL1RN,
TRIB2, NPC2, A2M, CX3CL1, COL5A1, STEAP1, ACTA1, LST1, CLCA2, RAB20, OAS3, PPM1H, ALDH2, NPY, LGALS1, TNFAIP2, NTS, IFIT1, KLK3, CXCL11, ALDH1A3, MSMB, AKT1, CCN2, FCER1A,
CXCL13, USP18, TARP, ABHD11, HSD11B1, OAS2, PRF1, ISG15, SLC25A11, FOXC1, OSR2, POR, PRDX2, CXCL1, CCR5, EMD, MARCKSL1, SLC6A8, SLC22A4, COL4A6, KLK2, NFE2L2, BST2, MANSC1, TSPAN4,
RSAD2, EFR3A, EPHB4, TNS3, CYBB, NDRG3, ADIPOQ, RPN2, PACSIN2, CCL19, NBL1, PIN1, PAK1IP1, TRPS1, GM2A, R3HDM2, SCUBE2, CSGALNACT1, CADPS2, CLEC4A, GZMA, HBD, SLC9D1, PON2, OLR1,
NR2F2, LRIF1, SDHAF3, SOX9, DNAJA3, NKG7, LTB, DHRS11, PSIP1, GZMB, PILRB, ZDHHC11, BLTP2, STOM, SNCA, CD52, UBE2M, KRT17, ABCC4, LCN2, MMP1, RASGRP1, RBM38, YBX3, AQP3,
BUD23, TRIM14, LAMP1, GNG10, CASP1, NR2F1, MPP1, CCR1, COL4A2, DHCR24, RPL36, FGFR3, DHRS1, MLPH, WASHC4, IL2RB, SEMA4C, OGFOD1, TBC1D9, BLVRB, CSTB, MICB, LY6E, KYNU, PHF11,
FUS, SEMA3C, KLRK1, NCAPD3, WIPI2, EIF2AK2, PAK1, NNMT, IGSF6, COQ2, SCARA3, LOXL1, SLF2, ST6GALNAC5, HDAC3, CASP7, GNLY, FCN1, VCL, RPIA, SHTN1, LDLRAP1, LITAF, CHKB, GALNT7,
IMPDH2, CELSR2, SMARCD2, BBLN, SOD2, SLC16A6, FARP1, DLGAP5, DEAF1, HNRNPA3, TBC1D31, ADARB1, IFI6, AAMDC, GLO1, SLAMF7, TRIM38, COL6A1, CRISP3, RAB13, AKR1B1, KIF20A, CYP51A1, RPS5, SOAT1

Decreased expression (248):
POSTN, SPINK1, HSPA1A, RGS5, CA12, RGCC, TAC1, TSPAN7, NRCAM, MPPED2, SCD5, TP53I3, PENK, LGALS4, BMP2, MAF, AKAP12, CHRNA3, CMAHP, ASCL1, CDC42, CALB1, TMEM176B, ANK2, SLC4A4,
ABCA8, MEN1, STMN2, OLFML2A, RUFY3, ABAT, CXCL8, APOLD1, TUBB2B, RNF128, GATM, DYNLL1, ANGPT2, CALCA, FCGBP, BEX1, ID3, MIR22HG, THBS2, FRY, ABCG2, GPM6A, FASTKD5, PELI1, SYT11,
AHNAK, TENT5A, NEFM, KRT19, PMAIP1, UGT2B28, SV2C, CFH, BAMBI, GAP43, RNH1, PLCB1, GPR88, PMP2, PLSCR4, USP3, FLT1, PDE1A, ABCB1, CLTB, NEAT1, NCAM1, ENPEP, DACT1, KLF6,
SLC38A1, RELN, DCX, ABCG1, KLF9, SCN3A, NKX2-1, SULT1C2, PODXL, GMFG, MGP, EGR1, TFF3, BMP7, SLC18A1, DHRS2, SLC2A3, HMOX1, SUPV3L1, AEBP1, ADGRL4, ENPP2, ACKR3, MAN1A1, ADGRF5,
SCRG1, GADD45A, GSK3B, JAM2, HTATIP2, PCSK5, KLF4, KCTD12, PLPP1, MAOA, THSD7A, PLCE1, HMGCS2, PLXNA2, PNMA2, CALCRL, MRPL22, PDE10A, GULP1, KIF1A, MAGEA3, RAPGEF5, DMD, COL14A1, GSTA1,
ADGRL2, CYP2J2, PBX3, BTG2, CHMP2B, PHLDA1, HSPB8, KLF7, RHOBTB3, HSD11B2, DMTF1, SGK1, SST, CA4, TMEM176A, MEX3C, ZNF281, CAMSAP2, PLCL2, PELI2, CNOT4, GCH1, FGF9, AZU1, ASAP2,
PNN, HAS1, FABP1, ARF6, MID1IP1, MECOM, CRYBG3, LTBP2, GPX2, PCDH17, HAL, COL9A3, INSL3, ITGA5, FOSB, JMJD6, JUNB, HOXB7, CPEB1, MAP1A, CDKN1A, MAB21L2, FOXD1, TSC22D2, AIP,
CORO2B, FAM117A, LINC00623, PPP2R5E, ELANE, NFASC, MCL1, PDZD2, RGS17, CAVIN3, BRD2, ELF1, ERAP2, FABP6, GOLGA8H, PMM2, ANGPTL4, GPX7, HSD17B2, JAM3, H2BC12, FMOD, LAMP5, TGFBR2, CRP,
ARHGEF3, ITM2A, NLGN4X, HSPA5, ZG16, SLIT1, ADGRB3, MBNL2, ELMO1, EGLN1, NOL3, ESM1, CNR1, CDH2, PRSS8, OPHN1, PRSS3, ADAM23, SORBS3, HSPA12A, ADGRL3, NAV3, MVP, RCHY1, CTSG,
SFRP4, DENND1B, BMP4, SELENOW, MBD2, COX17, EDN3, RGS16, DUSP6, CES3, SNAP25, MXRA5, IVNS1ABP, SPAG9, AREG, TEK, DDX39A, CAMTA1, GPHN, ZFC3H1, IGSF3, SLC35G2, RADX

Link: https://ncbi.nlm.nih.gov/gene/204
